Cellular Landscape Virus-Host Interactions GSE81017 2
Mus musculus, Enrichr library RNAseq Automatic GEO Signatures Mouse

Study: GSE81017
Set type: genes differentially expressed between conditions of a GEO RNA-seq study

Up-regulated or higher (250):
Pnp, Tlr3, Tap1, Eea1, GM10801, Ube2l6, Tdrd7, Nlrc5, Dnttip2, Capza2, Abl2, H2-K1, Ifi202b, Bst2, Nub1, Samhd1, Parp10, Rps24, Zeb2, Rpl17, Trim21, Usp25, Gm42669, Hsp90aa1, Jmjd1c,
Ctsb, GM10719, Casp4, Rnf114, Creb5, Herc6, Ubb, Mcl1, Ly6e, Serpinb6b, Iigp1, Ddx24, Helz2, Pnpt1, Mitd1, Ankfy1, Sp140l2, Trip12, Eif2ak2, Mafk, Arhgef2, Parp11, Gvin2, Slfn5, Ubc,
Tet2, H2-T23, Ehd4, Phf11d, Oas1g, Apol7a, Gtpbp2, Rbms2, Ifit2, Ifi208, Slfn10, Znfx1, GM10717, Mlkl, Rpl19, Tasor2, Ywhag, Trim30d, Gm10275, Errfi1, Dhx58, Resf1, Gm42927, Isg20, Erap1,
Usp18, Nt5c3, H2-T24, Ifi44, Apol6, Zfr, Egr1, Sars1, Rtp4, Lin7c, Ifi204, Pml, GM10718, Clic4, Tapbp, Ndrg1, Chmp4b, Fnip1, Ifit1, Fosl1, Stat1, Psme1, Hnrnpk, Ifi211, Ascc3,
N4bp1, Nampt, Trim56, Trim25, Aftph, Xrn2, Hsp90ab1, Rplp0, Wdr43, Irgm1, Sp110, Oasl2, Gm15459, Trafd1, Samd9l, Hspa9, Rsad2, Csprs, Fndc3a, Plac8, Klf6, Tcirg1, Rnf213, Xaf1, Samd4,
Irs1, Hsph1, Tbrg1, Iigp1c, Dtx3l, C2, Tor1aip1, Ly6a, Rigi, Itpr2, Parp9, Scarb2, Plk2, Zc3hav1, Slfn2, Eif3c, Xdh, Trim26, Sdc3, Zbp1, Sp140, Ifi203, Wdfy1, Tut7, Ifit3b,
Setdb2, Filip1l, Macir, Hnrnph2, Lgals9, Lgals8, Irf9, Nbas, Sp100, Gm7609, Lgals3bp, Tor1aip2, Ifitm3, Ghitm, Adar, Aars1, Nedd4l, Laptm4a, Slfn8, Stat2, Lrrfip1, GM10721, H2-Q4, Cmtr1, Rpl4,
Daxx, Trim30a, Aida, Myc, Gvin4, Hspa8, Eif2s2, Zcchc2, Tra2a, Gnl3, Tgtp2, Etf1, Cnbp, Psmb8, Etnk1, Vim, AI607873, Ifi35, Mx1, Grn, Pax5, Gm15772, Cflar, Ifit3, Rarres2,
Mndal, Gm42785, Nmi, Hspd1, Dcp2, Slfn3, Gm17131, Shisa5, Ogfr, Tap2, Parp12, Tor3a, Csf1, 9930111J21Rik2, Jun, Ltbp1, Mybbp1a, Hmga1, Gm6548, Stk40, Isg15, Loxl3, Ppp1r15a, Cd47, Gbp9,
Map1b, GM10800, Sik3, 9930111J21Rik1, Gbp7, Trim12c, Cttnbp2nl, Gm17132, H2-T22, Oas1a, Marchf5, Chordc1, Parp14, Ccnl2, Slfn9, Fgfr1, Ifih1, Hmga2, Npm1, B2m, Tmem72, Dync1h1, Oas3, Washc4, F830016B08Rik

Down-regulated or lower (250):
Acaca, Actg1, Adam10, Adgre5, Agl, Ahnak, Akap12, Amz2, Ankrd28, Anln, Anp32e, Apc, Apobr, Arhgap11a, Arhgap18, Arhgap21, Asap1, Aspm, Atad2, Atp2b1, Bgn, Bptf, Brca2, Bub1b, Camkk2,
Cbl, Cbx5, Cbx6, Ccdc88a, Ccna2, Ccnb1, Cdc25b, Cdc5l, Cdkn2c, Cemip2, Cenpa, Cenpe, Cenpf, Cep164, Cep250, Chd4, Chd9, Ckap2, Ckap2l, Cks2, Clspn, Cmtm4, Col6a3, Cpt1a, Ctdsp2,
Cyp51, Dag1, Dbf4, Dclk1, Ddx3x, Cit, Dmpk, Dynll2, E2f8, Ect2, Eeig2, Ehd2, Elovl6, Emilin1, Epm2aip1, Etv1, Fam111a, Fasn, Fkbp8, G2e3, Gas1, Gas2l3, Gja1, GM15662, Gm28438,
GM9864, Gnl3l, Golgb1, Gpsm2, H1f0, H2ac10, H2az1, Hjurp, Hmgb2, Hmgb3, Hmgcs1, Hmmr, Hnrnpa3, Hnrnph1, Hnrnpul2, Hook3, Hsp90b1, Hspa5, Hspg2, Huwe1, Idh1, Idi1, Incenp, Ing1, Insig1,
Ints3, Iqgap1, Irs2, Jade1, Kank2, Kif11, Kif13a, Kif14, Kif15, Kif1c, Kif20b, Kif22, Kif23, Kif2c, Kif4, Knl1, Knstrn, Lbh, Lbr, Lifr, Lmnb1, Lpgat1, Lpin1, Lrp8, Lrrcc1,
Macf1, Man1a2, Man2a2, Map1a, Mgat5, Mindy2, Mis18bp1, Mki67, Mlec, Mphosph9, Msh6, Msmo1, mt-Atp6, mt-Atp8, mt-Co1, mt-Co3, mt-Cytb, mt-Nd1, mt-Nd2, mt-Nd4, mt-Nd4l, mt-Nd5, mt-Nd6, Mt1, Mt2,
Mtmr4, Myo10, Myo1e, Myo5a, Nacc2, Nav1, Ncapd2, Ncapg, Ncapg2, Ndc80, Nedd4, Nedd9, Nfib, Nfic, Nin, Nmt2, Noct, Nptxr, Nrp2, Nuak1, Nucks1, Numa1, Nusap1, Pcnt, Pdgfra,
Pdha1, Phtf1, Phtf2, Pik3r1, Pik3r2, Plec, Plin4, Plxnd1, Polr2a, Ppl, Ppp1cc, Ppp2r5d, Prelp, Prkar2a, Prkar2b, Psip1, Ptgfrn, Ptma, Purb, Tns1, Racgap1, Rassf3, Ripor1, Rnf168, Rnf6,
Ro60, Rpa1, Rrm2, Scd1, Scd2, Sec14l1, Setx, Sgo2a, Sh3pxd2a, Sin3a, Ski, Slc38a2, Slc38a6, Slc5a3, Slc6a6, Smc2, Smc3, Smc4, Smc6, Smchd1, Sned1, Spc25, Spcs3, Srsf3, Stard7,
Stard9, Syne2, Taok2, Tef, Tmem263, Tmpo, Tnrc6b, Tns2, Top2a, Top2b, Tpcn1, Tpx2, Trib2, Trim37, Trir, Ttc3, Tuba1b, Tubb4b, Ube2c, Uhrf1, Utp14b, Vps13c, Wdhd1, Zcchc24, Zfp106
